Organism: Homo sapiens
Source: Harmonizome dataset CMAP Signatures of Differentially Expressed Genes for Small Molecules
Set type: small molecule perturbation
Association: gene-small molecule associations by differential expression of gene following small molecule perturbation
Measurement: gene expression by microarray

Increased expression (100):
- PPFIBP2 (PPFIB scaffold protein 2)
- KIT (KIT proto-oncogene, receptor tyrosine kinase)
- IRS4 (insulin receptor substrate 4)
- KLHL25 (kelch like family member 25)
- UPF3A (UPF3A regulator of nonsense mediated mRNA decay)
- SERPINA7 (serpin family A member 7)
- C8A (complement C8 alpha chain)
- FKBP8 (FKBP prolyl isomerase 8)
- PIDD1 (p53-induced death domain protein 1)
- S100A2 (S100 calcium binding protein A2)
- CDC14A (cell division cycle 14A)
- ZSCAN18 (zinc finger and SCAN domain containing 18)
- VAV2 (vav guanine nucleotide exchange factor 2)
- GDF5 (growth differentiation factor 5)
- ZNF197 (zinc finger protein 197)
- SPPL2B (signal peptide peptidase like 2B)
- LLPH (LLP homolog, long-term synaptic facilitation factor)
- APC (APC regulator of Wnt signaling pathway)
- POM121L2 (POM121 transmembrane nucleoporin like 2)
- PRKACA (protein kinase cAMP-activated catalytic subunit alpha)
- TMC6 (transmembrane channel like 6)
- RREB1 (ras responsive element binding protein 1)
- KLK1 (kallikrein 1)
- ZMIZ2 (zinc finger MIZ-type containing 2)
- C8ORF60
- SPTLC2 (serine palmitoyltransferase long chain base subunit 2)
- LINC00597 (long independently transcribed non-coding RNA 597)
- HSD3B1 (hydroxy-delta-5-steroid dehydrogenase, 3 beta- and steroid delta-isomerase 1)
- NAALAD2 (N-acetylated alpha-linked acidic dipeptidase 2)
- TM2D1 (TM2 domain containing 1)
- BLTP3B (bridge-like lipid transfer protein family member 3B)
- TMT1A (thiol methyltransferase 1A)
- ATP6V0A4 (ATPase H+ transporting V0 subunit a4)
- FAM174B (family with sequence similarity 174 member B)
- DLX2 (distal-less homeobox 2)
- RAD52 (RAD52 DNA repair protein)
- OR2B6 (olfactory receptor family 2 subfamily B member 6)
- ERCC6 (ERCC excision repair 6, chromatin remodeling factor)
- UBTD1 (ubiquitin domain containing 1)
- HCN2 (hyperpolarization activated cyclic nucleotide gated potassium and sodium channel 2)
- ICA1 (islet cell autoantigen 1)
- SZT2 (SZT2 subunit of KICSTOR complex)
- APOBEC2 (apolipoprotein B mRNA editing enzyme catalytic subunit 2)
- DMXL2 (Dmx like 2)
- NCKIPSD (NCK interacting protein with SH3 domain)
- ZNF652 (zinc finger protein 652)
- SDC2 (syndecan 2)
- TGFB2 (transforming growth factor beta 2)
- RND1 (Rho family GTPase 1)
- CAV2 (caveolin 2)
- NDUFA5 (NADH:ubiquinone oxidoreductase subunit A5)
- GRIK5 (glutamate ionotropic receptor kainate type subunit 5)
- ORAI2 (ORAI calcium release-activated calcium modulator 2)
- SAYSD1 (SAYSVFN motif domain containing 1)
- CIDEB (cell death inducing DFFA like effector b)
- SRSF7 (serine and arginine rich splicing factor 7)
- BAIAP3 (BAI1 associated protein 3)
- YY1 (YY1 transcription factor)
- SPDEF (SAM pointed domain containing ETS transcription factor)
- ATM (ATM serine/threonine kinase)
- PCDHB3 (protocadherin beta 3)
- FBXO2 (F-box protein 2)
- RALGPS2 (Ral GEF with PH domain and SH3 binding motif 2)
- MBTD1 (mbt domain containing 1)
- CDK14 (cyclin dependent kinase 14)
- CPB2 (carboxypeptidase B2)
- MARS1 (methionyl-tRNA synthetase 1)
- BMP5 (bone morphogenetic protein 5)
- MYH14 (myosin heavy chain 14)
- STIM1 (stromal interaction molecule 1)
- NF1 (neurofibromin 1)
- OCLM
- SPRR1B (small proline rich protein 1B)
- TEF (TEF transcription factor, PAR bZIP family member)
- CYRIB (CYFIP related Rac1 interactor B)
- RARA (retinoic acid receptor alpha)
- SLC44A1 (solute carrier family 44 member 1)
- KLHL20 (kelch like family member 20)
- ERCC2 (ERCC excision repair 2, TFIIH core complex helicase subunit)
- SAFB (scaffold attachment factor B)
- GLDC (glycine decarboxylase)
- LARP6 (La ribonucleoprotein 6, translational regulator)
- ZMAT4 (zinc finger matrin-type 4)
- CD209 (CD209 molecule)
- STS (steroid sulfatase)
- C10orf95 (chromosome 10 open reading frame 95)
- PMS2P3 (PMS1 homolog 2, mismatch repair system component pseudogene 3)
- ADH7 (alcohol dehydrogenase 7 (class IV), mu or sigma polypeptide)
- GPATCH4 (G-patch domain containing 4 (gene/pseudogene))
- COL1A1 (collagen type I alpha 1 chain)
- CIITA (class II major histocompatibility complex transactivator)
- HOXA10 (homeobox A10)
- PLA2G4C (phospholipase A2 group IVC)
- TEP1 (telomerase associated protein 1)
- IL11 (interleukin 11)
- ALDOB (aldolase, fructose-bisphosphate B)
- SLC9A7 (solute carrier family 9 member A7)
- HFE (homeostatic iron regulator)
- ALCAM (activated leukocyte cell adhesion molecule)
- MOCS1 (molybdenum cofactor synthesis 1)

Decreased expression (98):
SH2B2 MAP3K6 DNALI1 KCNN4 NRSN2 TH LOC729164 GADD45G TBX19 VASH2 PHF14 ZSCAN2 GMIP RNF2 GNA12 GIT1 PAFAH1B2 PACS1 CLCN2 SETD1A EFNA3 CLIP4 LY6D TBC1D19 OSMR
GPATCH3 USB1 RNF170 HYI PRPH RPS6KA4 IFT140 HOXC4 CEP97 NEK11 CCDC85C SRD5A3 LRRC37A2 NXPE3 PLEKHO2 ZNF34 HEY2 TAOK1 MC1R ARID3B POM121 CTDP1 DVL1 ETV6 TYRP1
CNNM2 TUBA3C ACADS C3 CYP4B1 ABLIM3 HOXC13 B4GALT2 NAV2 ZNF41 HNRNPA3P1 ZNF205 CEP112 TM6SF1 CRELD1 MICAL1 TRIM21 DNM1 ITGA3 RYR1 SLC12A8 ZNF350 RPL10L DHRS3 THOP1
CXXC4 ZNF282 IL17RA ERN2 PLCD1 XAB2 LYPD1 HSD17B1 ALG12 ZC3H3 RPL13P5 PLEKHA6 USP6NL TRPV1 ZNF204P FOSL1 DGAT1 ABI3BP EPHA2 TLR2 RIN2 H2AC14 TOM1

Gene list: iobenguane-2878
